Gene list: MCF7 AZ 960 10UM 24H
Species: Homo sapiens
Database: Enrichr library Sciplex Drug Perturbation Signatures 2025
Set type: genes differentially expressed after treatment with a drug or compound
Resource: https://jaspar.elixir.no/

Up-regulated or higher (497):
ESR1, NMD3, UBR1, UGDH, ARPP19, MORC3, AFF1, HS3ST3A1, ZNF251, ALCAM, PDE4D, ATRNL1, ANKRD50, ZKSCAN1, MYL12A, RBM39, SEC16A, TRAK2, ST3GAL1, DBNDD1, IWS1, ABCD3, TAOK3, ABHD11, PREX1,
SLC19A2, HRNR, PTPN12, PIK3R1, BCL2L1, ZHX2, FOSL2, IER3, PSD3, RAB1A, ZNF148, SGMS1, PSPC1, DNAJA1, MED13, RAB11FIP1, MXD1, CRABP2, SSBP2, PDZD8, MYO1B, LMX1B, PBX1, VCL, SMIM14,
DUSP4, ATP6V0D1, PODXL, PLEKHA5, LRBA, MIA3, RC3H1, FUT8, PHACTR4, CD55, EMC3, NPRL3, USP32, ELOVL2, EPHB4, SNTB2, HERC4, KDM5B, FHIT, CNOT6, CACNB2, PRPF38B, NCKAP5, OBSL1, ETFA,
LARGE1, AEBP2, PKN2, MIDN, NBEA, CEMIP2, ACYP2, AK1, EIF3H, CHPF, CNOT4, CDPF1, MARCHF5, CPA6, SCFD1, SPATA7, NR3C1, LARS2, REEP3, SAMD8, KLF3, TBC1D9, PTP4A1, SLC7A5, KDM5A,
TANC1, SULT2B1, MBTD1, POLH, TFF1, STARD13, GALNT15, RAB10, MUC5B, PPM1D, GSN, GLCE, STARD10, SLC35D4, FHIP1A, PTEN, GSK3B, CPE, ATP6V1G1, H2BC5, MYLIP, THOC2, SLC9D1, DOCK6, TAOK1,
MYL12B, TFAP2A, SPDEF, H4C8, CUEDC1, PRSS23, RAPH1, REV3L, FXYD3, MTRFR, DSCAM, MUC5AC, CTR9, RAB3D, IRS1, TPM1, RAB2A, ATF7IP, JAK2, ITGA2, RPL37A, PMM2, MSI2, STRN3, CENPE,
ASCC3, SREBF1, GREB1L, CCDC170, KDM6B, SPOPL, NR4A1, KDM6A, GOLGA2, ZNF217, SPPL2A, CSNK2A2, CDYL, UGT2B15, HSD17B4, ATP2B4, PHF3, PHC3, NT5C2, RPS11, DIP2A, CLU, CTNNA3, CD2AP, IGSF1,
FBP1, ZMYND8, HS6ST1, EEF1A2, LARP4B, BAG1, SGCG, NRG3, ITGAV, DCAF7, GIGYF2, LYPD6, SLC12A2, MBOAT1, UBN1, CCDC47, GAN, FZR1, RALGAPA2, USP36, MACC1, PIK3C2A, ACER2, ATP2B1, SCAF11,
MCL1, FAM193A, PICALM, PDCD4, GNPTAB, ERC2, PRKG1, PLCXD3, RASSF3, STK40, MAPKAPK2, DTNA, FLNB, RBM47, ACTR2, TMEM165, NCOA1, WAPL, PHF14, SMAP1, CMBL, ZBTB7A, ACTN4, UNC13B, LLGL2,
SQSTM1, GAB2, GPR37L1, COG5, MDGA2, ABTB2, MAST4, NDUFA10, GPC6, FAM241A, YIPF3, TSC22D1, KAT6A, PPP4R3A, KIAA1217, CELSR2, SYTL2, ATP2A3, SLC25A25, PTGES2, GNB1, SLC39A6, MAN1A2, SS18L1, ITGB5,
GDF15, SLC24A3, GLCCI1, FOXA1, ECD, PPP1R12B, SULF2, SLC7A2, SUCO, H2AC6, APPBP2, ZNF141, PPP1R2, PLCB1, BZW1, CSNK1A1, PCMTD1, DIAPH2, CSAD, ABHD2, CATSPERB, CCDC6, ZMAT3, EYA3, ITPRID2,
SH3BP5, LAMA4, AFF4, MDM2, NEDD9, CBX1, SLC26A2, CMYA5, MIDEAS, PAK4, CTNND2, GOLPH3L, ATP8B1, CTBP2, ATP11A, NFATC3, IP6K2, DSPP, RDX, ARIH1, SENP6, NEK7, RPS2, FOXP1, PRICKLE2,
SLC43A2, SECISBP2L, ZSWIM6, MBD5, KDM4A, EIF2AK3, CRY1, SYT10, MXD4, PGPEP1, TEX14, BTG1, UBTF, EZR, CUX1, FAM13B, TBC1D15, MGLL, DRAM1, TRPS1, OGA, H2BC8, APOLD1, GRB2, STX12,
MAP4K3, TRIQK, LONRF2, NAALADL2, SAMD12, DLG5, FASN, DNAJC3, NPEPPS, ADAMTS19, SRGAP1, IGFBP4, THSD4, NAV1, POM121, EMSY, NOCT, UBE2H, PACS1, DOP1A, MUC16, JUP, EEIG2, FAM174B, PTPN1,
EEIG1, SDK1, NRCAM, SYNPO2, PPM1K, WIPF1, KMT2C, XBP1, RPS5, MLPH, ERBB4, BAZ2B, DEPTOR, JAK1, USO1, RPS9, GNAI2, DNAJB6, CALCR, MANBA, DPP8, AP2B1, CHML, ELF3, RNF43,
TPD52L1, SRP54, CAPN9, EPHA6, RAB11FIP3, RHEB, FBXO11, SEC31A, SVIL, YPEL3, PDE7A, SUPT5H, FOXK2, MLXIP, LYPD6B, FBXO42, FOS, FAXDC2, SEC13, CLDN3, WWP1, STK38, TSPAN12, SYT1, TIMP3,
ACIN1, SPINT2, IRS2, RAB22A, NUFIP2, RPL28, MYH9, ATP6V1D, ULK1, N4BP2L2, COP1, EPB41L5, UBE2D3, ZNF516, SOS1, EXOC6B, CSTPP1, TOB1, STC2, RNF4, RNF19A, ELAPOR1, RAP1B, LITAF, NOS1AP,
ZNF644, SLC38A2, GPRC5A, B4GALT1, OSBPL10, SGPP1, PAN3, ST3GAL4, DCDC2, BASP1, SETDB1, ATOSA, MORF4L2, GREB1, TMEM127, COX6C, RPS27L, LGALS3, USP34, SIAH2, GOLGB1, TPM4, TPT1, SENP5, DDB2,
RAB7A, KAT6B, CTNNA1, RBM23, PRKAR1A, RGS6, MED13L, TTC6, SEMA3B, TBK1, PPT1, MAP3K7, RAD23B, ABHD18, HDAC8, MRPL42, COBL, CAPN8, RNF41, TRIM37, HIF1A, MYO16, YWHAZ, ARHGAP12, BICD1,
MIPEP, LRRFIP1, NCAM2, PTPRG, CUL3, RALGAPA1, RNF115, BCAS4, MYO1E, OPA3, TSC22D2, DENND2C, GSE1, FSTL4, ABHD17C, SPTSSB, CLIC4, CD9, VMP1, FAM107B, TSPAN15, BCAS3

Down-regulated or lower (499):
ABR, ACTG1, ACTN1, ADAR, ADCY8, ADCY9, ADGRG6, ADIPOR2, AFAP1, AGO2, AGPAT3, AGR2, AHNAK, AIG1, ALDH7A1, AMZ1, ANKIB1, ANKRD28, ANKS1B, ANP32A, ANP32B, AP1M2, AP2M1, AP2S1, APBB2,
AREG, ARFGEF1, ARHGAP11B, ARHGAP35, ARID1A, ARID1B, ARID2, ARID4B, ARSG, ASAP2, ASCC2, ASPM, ATAD2, ATXN7L1, AUTS2, BAZ1A, BAZ1B, BDP1, BLM, BLTP3B, BMP7, BMPR2, BPTF, BRCA1, BRCA2,
BRF1, BRI3BP, BRIP1, BSG, CA12, CACNG4, CADM1, CALR, CAMK1D, CAND1, CANX, CBX5, CCND1, CCSER1, CDK13, CDK5RAP2, CDK6, CDV3, CELF1, CENPB, CENPK, CENPP, CEP128, CEP350, CERCAM,
CERS6, CHCHD3, CHD4, CHD7, CHD9, CHRNA5, CLN6, CLSPN, CLSTN2, CLTC, CNKSR3, COL5A1, COX8A, CPT1A, CSE1L, CTPS2, CTSD, CXXC5, CYBA, CYRIB, DAAM1, DCAF10, DDHD1, DDX46, DDX6,
DEK, DHTKD1, DHX9, DIAPH1, DLGAP3, DNA2, DNAJC1, DNMBP, DOCK1, DPY19L4, DSG2, DYNC2I2, E2F7, ECE1, ECPAS, EDF1, EEA1, EEF1B2, EIF2AK2, EIF3B, EIF5B, EIPR1, ELK4, ELP2, EMP2,
ENAH, ENO1, EPHA4, ERH, EXOC2, EZH2, FAF1, FANCA, FANCC, FANCI, FAU, FBXL17, FCHSD2, FDPS, FGD4, FGF12, FGF13, FKBP4, FLNA, GALNT10, GALNT6, GAPDH, GFRA1, GINS1, GIPC1,
GLI3, GMPS, GNA14, GNAQ, GNGT1, GNPDA1, GON4L, GPHN, GRHL2, GSTO2, GTF2I, GTF2IRD1, H2AX, H3-3B, HACD2, HACD3, HEATR6, HECW2, HELZ2, HERC6, HIP1, HIPK2, HLCS, HMCN1, HMGB1,
HNRNPC, HOMER2, HSP90AA1, HSPB1, IARS1, IBTK, IDH2, IFI27, IFI6, IFITM3, IGF1R, IL13RA1, IMMP2L, INPP4B, IQGAP1, ISG15, ITPR2, ITSN2, IVD, KANSL1, KDM2B, KMT2A, KNTC1, KRT18, KRT19,
KRT8, KTN1, LDLRAD4, LGALS3BP, LIMS1, LMBR1, LMF1, LMNB1, LMTK2, LRCH1, LRIF1, LRIG1, LRP8, LSM14A, LY6E, MACF1, MACROH2A1, MALRD1, MAP2K5, MAP3K20, MAP3K3, MAP3K5, MAPKAP1, MAST2, MAVS,
MCM10, MCM4, MCM7, MCM8, MECP2, MED12L, MEGF9, MGAT5, MGME1, MGP, MIS18BP1, MKI67, MLLT10, MLLT3, MPHOSPH9, MRPL13, MSH2, MTDH, MTHFD1, MYBL1, MYBL2, MYO9A, NAP1L1, NCAPG2, NCOA3,
NCOA6, NDUFAF6, NEBL, NECAB1, NEO1, NFATC2, NFIB, NHP2, NHSL1, NKAIN1, NLK, NLN, NOLC1, NOP58, NOTCH2, NPAS3, NPLOC4, NPM1, NR2F2, NSD1, NSD2, NT5C3A, NUCKS1, NUDCD1, NUP107,
NUP155, NUP205, NVL, OS9, OSBPL1A, PABPC1, PACS2, PACSIN2, PARD3, PARD6B, PARP14, PATJ, PBX3, PCBP3, PCED1B, PCLAF, PCLO, PCSK6, PDXK, PEAK1, PFKP, PFN1, PHIP, PIEZO1, PIGU,
PIK3CB, PKP4, PLEKHA7, PLXDC2, PMEPA1, POLA2, POLE2, POTEF, PPIB, PPM1A, PPM1G, PPP1CA, PRKCA, PRKCH, PRKD2, PRKDC, PROSER2, PRPF4, PRRC2A, PRRC2B, PRRC2C, PSMC6, PSMD6, PSMD7, PTP4A2,
PTPN11, PTPRA, PTPRF, PTRH2, PUS7, R3HDM1, RAD18, RAD51B, RAD51C, RAI1, RANBP17, RAPGEF1, RAPGEF5, RASA2, RASAL2, RASGRP1, RBL1, RERE, RFWD3, RGS17, RHOBTB3, RMND1, RNASE12, RNF121, RNF168,
RNF213, RNF216, RNF24, RNGTT, RORA, RPL11, RPL15, RPL23, RPL29, RPL35, RPL38, RPL4, RPL5, RPL6, RPL8, RPLP1, RPLP2, RPS14, RPS17, RPS18, RPS21, RPS29, RPS3, RPS6KA5, RREB1,
RTN3, RUSC2, S100A10, SACK1B, SASH1, SCAF8, SCAI, SCD, SCUBE2, SEC11A, SEMA3C, SET, SETBP1, SEZ6L2, SF3B3, SFPQ, SH3D19, SHANK2, SHISA9, SIDT1, SIL1, SIN3A, SIPA1L3, SKA2, SLC1A5,
SLC39A11, SLC4A7, SLC9A7, SMARCC2, SMYD3, SNRPB, SNW1, SPC24, SPG11, SPIDR, SPIRE1, SPTLC2, SRPK1, SRPK2, SSBP3, ST8SIA6, STAT1, STIL, SUPT16H, SYCP2, SYNE2, SYT12, TAC4, TACC1, TAF3,
TANC2, TAPBP, TBC1D5, TCF12, TCF7L2, TENM3, TET2, TGOLN2, THADA, THOC7, THRB, TIAM1, TK1, TMBIM6, TMCC1, TMED8, TMEM150C, TMEM164, TMEM205, TMEM245, TMEM64, TMPO, TMSB10, TOM1L1, TOP2B,
TOPBP1, TRAPPC9, TRIM25, TRIM27, TRIM33, TRIM44, TRIM56, TRIO, TRPM7, TSEN2, TTC3, TTF2, TTLL10, TUBA1B, TUBB, TUBB4B, UBA2, UBE2D2, UBE2E2, UBE2K, UBE4B, UBL4A, UGGT1, UIMC1, USP1,
USP13, USP14, UTRN, UXS1, VDAC2, VOPP1, VPS13A, VPS51, VPS72, WDHD1, WWC1, WWC2, WWOX, XPO1, YWHAE, YWHAG, ZC3H18, ZDHHC9, ZFP36L2, ZNF367, ZNF638, ZNF83, ZNRF1, ZRANB3
